# CPC002 HCC515 6H-fccp-10.0

Organism: Homo sapiens
Source: Enrichr library LINCS L1000 Chem Pert
Set type: genes differentially expressed after treatment with a drug or compound
Resource: https://clue.io/

Up-regulated or higher (43):
ABCB6, ADCY2, APOE, ARID5B, ARL6IP1, ASRGL1, ATXN10, BCR, BTF3P11, C5, CBLL1, CCL25, CDH3, CDHR1, CFAP298, CHRDL1, CHRNG, COL1A1, DCUN1D4, DHRS7, EBNA1BP2, EIF4E, EPB41L2, ERLIN1, FBXL12,
GCAT, GNB5, GREM1, HFE, HIGD1B, HIGD2A, LGI1, MACROH2A1, NET1, PAIP1, PHKB, PLP1, PRKAR1A, RAP1GAP, SOX4, ST6GAL1, SYK, TRIM13

Down-regulated or lower (39):
ADSL, AFF1, BCL6, BCL7A, CAPN1, CDK7, COL4A3, DPF2, ENOPH1, EPB41L1, FAT1, FERMT2, FKBP14, FSD1, GJB3, GJD2, GOLGB1, GRB10, ICOS, IDUA, IGFBP1, IL16, ITGB3BP, NALF2, NAV2,
NOLC1, NPEPL1, NPHS1, NRIP3, PKLR, REEP4, RNMT, RPA1, RPAP1, RREB1, TAF6, TFAP2A, WASHC3, ZNF79
